Organism: Homo sapiens
Source: Enrichr library LINCS L1000 Chem Pert
Set type: genes differentially expressed after treatment with a drug or compound
Resource: https://clue.io/

Up-regulated or higher (90):
SNHG20, GPRASP3, AGK, AAK1, EXOG, ART1, HUS1, COMMD4, SEC63, DHX9, CBLL1, NFIB, BAP1, C5, GNL3L, PRR5, RAD50, PSMA7, RHAG, PRCP, CAST, ERG28, RABL6, COL4A3, CYTH1,
BMP10, ATP8A1, IRS4, CACNG5, BLNK, LRPAP1, BLOC1S1, DNAH3, STX1A, FBXL12, JPT2, C11orf71, DGAT1, SPAG7, GTF2H2B, EBP, NPHP1, HESX1, PIK3R3, EIF4B, EI24, IFI44L, BABAM2, CYP4A11, GPER1,
GNAI2, RASA1, PWP1, CYP51A1, FLT1, PKP3, LEPR, PTMA, CCDC144A, HAB1, SQSTM1, UBQLN2, CCDC59, ACTB, AKR1A1, ADCY3, CASP6, C1orf35, KIF22, ARID4B, NPHP4, PTK2B, ATP2C1, DNTTIP2, EPHX2,
COCH, KCNN1, TM4SF1, AKIRIN2-AS1, NUBP2, ARID5B, INF2, AGO2, IER3, SPACA9, NPRL3, MPC2, PLS1, DERA, ARIH1

Down-regulated or lower (100):
ACAA1, ACTB, ACTL7A, ADCK2, AGPAT3, AP1M2, APMAP, ARHGAP25, ASAP3, ATP5MJ, BAD, BCAT2, BMP1, BORA, BZW1, C6orf62, CACNB1, CASP3, CCL18, CCR1, CCZ1, CD163, CD84, CDC14B, CDK2,
CENPC, CEP83, CHMP6, CLN3, CLSTN1, COL6A1, COL8A1, COPS7B, COPS8, CREBBP, CTTN, DHRS2, DNAJC4, DNPH1, DPY19L2P2, DPYD, DSCR4, EED, EML3, ENDOU, ENPP1, EPS8, FAM149B1, FAM153A, FFAR2,
FKBP4, GNA11, GNG5, GRAMD4, GYG2, HADHA, HDAC6, HEBP1, HHEX, HLF, HLTF, HNRNPL, IGFBP1, IGFBP2, IQSEC3, ITGB3, KIAA0509, KNOP1, LAMA3, LHX1, LINC01565, NPBWR2, NPHS1, NR2F6, NRG1,
PDIA6, PMP22, PMPCA, PNLIPRP2, PPP6R1, PRB1, PRDX6, PSMC6, RAI14, RARB, RFX5, RUVBL1, SH3BP5, SINHCAF, SIRT5, SKIC2, SMAD3, SMNDC1, ST3GAL6, TXNL4B, UBE2J1, ZSCAN12, ZSCAN16, ZYX, ZZEF1

Gene set: CPC006 RMGI 6H-wortmannin-10.0
